Gene set: CPC008 VCAP 24H-vu0418934-2-10.0
Species: Homo sapiens
Database: Enrichr library LINCS L1000 Chem Pert
Set type: genes differentially expressed after treatment with a drug or compound
Resource: https://clue.io/

Up-regulated or higher (87):
- GHRHR (growth hormone releasing hormone receptor)
- CERS4 (ceramide synthase 4)
- DPT (dermatopontin)
- IQCH (IQ motif containing H)
- GNL3L (G protein nucleolar 3 like)
- ATP2A3 (ATPase sarcoplasmic/endoplasmic reticulum Ca2+ transporting 3)
- PKP3 (plakophilin 3)
- DTX2P1-UPK3BP1-PMS2P11 (DTX2P1-UPK3BP1-PMS2P11 readthrough, transcribed pseudogene)
- PTGDR (prostaglandin D2 receptor)
- DSCR4 (Down syndrome critical region 4)
- CYP4F11 (cytochrome P450 family 4 subfamily F member 11)
- ADRA2A (adrenoceptor alpha 2A)
- ALDH18A1 (aldehyde dehydrogenase 18 family member A1)
- CALU (calumenin)
- APPBP2 (amyloid beta precursor protein binding protein 2)
- DPY19L4 (dpy-19 like 4)
- BTN3A2 (butyrophilin subfamily 3 member A2)
- B9D2 (B9 domain containing 2)
- EDDM3B (epididymal protein 3B)
- IGFBP1 (insulin like growth factor binding protein 1)
- CREBZF (CREB/ATF bZIP transcription factor)
- DPYD (dihydropyrimidine dehydrogenase)
- ATP8A1 (ATPase phospholipid transporting 8A1)
- PPID (peptidylprolyl isomerase D)
- PPP1R17 (protein phosphatase 1 regulatory subunit 17)
- ALDOB (aldolase, fructose-bisphosphate B)
- TMEM230 (transmembrane protein 230)
- NKAPD1 (NKAP domain containing 1)
- HADHA (hydroxyacyl-CoA dehydrogenase trifunctional multienzyme complex subunit alpha)
- EGOT (eosinophil granule ontogeny transcript)
- GOLGA1 (golgin A1)
- DNAJC6 (DnaJ heat shock protein family (Hsp40) member C6)
- PGM1 (phosphoglucomutase 1)
- ANK1 (ankyrin 1)
- IQGAP1 (IQ motif containing GTPase activating protein 1)
- FLJ42627 (uncharacterized LOC645644)
- ENPP1 (ectonucleotide pyrophosphatase/phosphodiesterase 1)
- ATP2B1 (ATPase plasma membrane Ca2+ transporting 1)
- HNRNPA3 (heterogeneous nuclear ribonucleoprotein A3)
- NPY (neuropeptide Y)
- ZFAND5 (zinc finger AN1-type containing 5)
- ADH5 (alcohol dehydrogenase 5 (class III), chi polypeptide)
- RETREG2 (reticulophagy regulator family member 2)
- ABAT (4-aminobutyrate aminotransferase)
- GALNT3 (polypeptide N-acetylgalactosaminyltransferase 3)
- CD53 (CD53 molecule)
- ANKMY1 (ankyrin repeat and MYND domain containing 1)
- STX1A (syntaxin 1A)
- HLA-DRA (major histocompatibility complex, class II, DR alpha)
- CCR9 (C-C motif chemokine receptor 9)
- XPNPEP2 (X-prolyl aminopeptidase 2)
- TMEM97 (transmembrane protein 97)
- RAP1GAP (RAP1 GTPase activating protein)
- TCP11L1 (t-complex 11 like 1)
- GHR (growth hormone receptor)
- PTPN13 (protein tyrosine phosphatase non-receptor type 13)
- HIPK3 (homeodomain interacting protein kinase 3)
- GRN (granulin precursor)
- JUN (Jun proto-oncogene, AP-1 transcription factor subunit)
- DDX27 (DEAD-box helicase 27)
- CCDC92 (coiled-coil domain containing 92)
- FOXG1 (forkhead box G1)
- PTPN22 (protein tyrosine phosphatase non-receptor type 22)
- HDC (histidine decarboxylase)
- CDC14B (cell division cycle 14B)
- CUL9 (cullin 9)
- ASMT (acetylserotonin O-methyltransferase)
- HLA-DMA (major histocompatibility complex, class II, DM alpha)
- CCNA2 (cyclin A2)
- ABCA1 (ATP binding cassette subfamily A member 1)
- APMAP (adipocyte plasma membrane associated protein)
- REX1BD (required for excision 1-B domain containing)
- SLC2A6 (solute carrier family 2 member 6)
- SNHG20 (small nucleolar RNA host gene 20)
- DNAH6 (dynein axonemal heavy chain 6)
- NOX4 (NADPH oxidase 4)
- FAIM (Fas apoptotic inhibitory molecule)
- APOBEC3G (apolipoprotein B mRNA editing enzyme catalytic subunit 3G)
- BAP1 (BRCA1 associated deubiquitinase 1)
- PSMB8 (proteasome 20S subunit beta 8)
- APOE (apolipoprotein E)
- PPIB (peptidylprolyl isomerase B)
- DYNC1LI1 (dynein cytoplasmic 1 light intermediate chain 1)
- CD55 (CD55 molecule (Cromer blood group))
- ADCY2 (adenylate cyclase 2)
- ERLIN1 (ER lipid raft associated 1)
- CDC45 (cell division cycle 45)

Down-regulated or lower (46):
- TIMM17B (translocase of inner mitochondrial membrane 17B)
- NUS1P3 (NUS1 pseudogene 3)
- KHDRBS1 (KH RNA binding domain containing, signal transduction associated 1)
- CTTN (cortactin)
- NRIP1 (nuclear receptor interacting protein 1)
- SEC63 (SEC63 protein translocation regulator)
- CHIC2 (cysteine rich hydrophobic domain 2)
- DMP1 (dentin matrix acidic phosphoprotein 1)
- EML3 (EMAP like 3)
- ZNF862 (zinc finger protein 862)
- CAPNS1 (calpain small subunit 1)
- CYP1A2 (cytochrome P450 family 1 subfamily A member 2)
- GNB1L (G protein subunit beta 1 like)
- BMAL1 (basic helix-loop-helix ARNT like 1)
- CALM3 (calmodulin 3)
- PLSCR2 (phospholipid scramblase 2)
- PIK3R3 (phosphoinositide-3-kinase regulatory subunit 3)
- CYP51A1 (cytochrome P450 family 51 subfamily A member 1)
- ANXA2P3 (annexin A2 pseudogene 3)
- ETF1 (eukaryotic translation termination factor 1)
- CENPC (centromere protein C)
- PRKACA (protein kinase cAMP-activated catalytic subunit alpha)
- DKC1 (dyskerin pseudouridine synthase 1)
- ANKEF1 (ankyrin repeat and EF-hand domain containing 1)
- OXCT1 (3-oxoacid CoA-transferase 1)
- PAICS (phosphoribosylaminoimidazole carboxylase and phosphoribosylaminoimidazolesuccinocarboxamide synthase)
- CR2 (complement C3d receptor 2)
- KCNK15 (potassium two pore domain channel subfamily K member 15)
- PRAMEF11 (PRAME family member 11)
- SLC29A1 (solute carrier family 29 member 1 (Augustine blood group))
- ITPR3 (inositol 1,4,5-trisphosphate receptor type 3)
- DICER1 (dicer 1, ribonuclease III)
- NR0B1 (nuclear receptor subfamily 0 group B member 1)
- CENPA (centromere protein A)
- PROS1 (protein S)
- NR4A3 (nuclear receptor subfamily 4 group A member 3)
- GNL3L (G protein nucleolar 3 like)
- DENR (density regulated re-initiation and release factor)
- RECK (reversion inducing cysteine rich protein with kazal motifs)
- MYL9 (myosin light chain 9)
- DNAJC15 (DnaJ heat shock protein family (Hsp40) member C15)
- NR0B2 (nuclear receptor subfamily 0 group B member 2)
- CNIH1 (cornichon family member 1)
- GATA3 (GATA binding protein 3)
- MSH6 (mutS homolog 6)
- BAD (BCL2 associated agonist of cell death)
